Set: CRCGN016_MCF10A.TP53.M_24H:G13
Species: Homo sapiens
Database: Harmonizome dataset Carcinogenome Chemical Perturbation Carcinogenicity Signatures
Description: tanespimycin 10.0 um perturbation at 24 h in MCF10A.TP53.M (Carcinogenome)
Set type: small molecule perturbation
Association: gene-small molecule perturbation associations by differential expression of gene following small molecule perturbation
Measurement: gene expression by L1000 assay

Increased expression (1000):
HMOX1, FOXO4, P4HA2, HSPA1A, NANOS3, NUDT9, NUCB2, DNAJB2, DSG2, CLN3, LRP10, CCDC92, ST6GALNAC2, TM9SF2, PIK3R3, GOLGB1, LPGAT1, CNRIP1, SYF2, CEBPA, SQSTM1, HOXA5, DECR1, FBXW4, AGR2,
GABARAP, HSPA1B, GCC2, IGF2R, FAT1, PKIG, ABHD4, PDXDC1, HBA1, CALCOCO1, NCK2, ATP6AP1, HMG20B, PTPN6, DHRS2, CNPY3, TM9SF3, TIMP2, IGFBP3, UFC1, PHF21A, ULK1, OS9, SATB1, PROS1,
GRN, ECH1, TMEM59, TMEM50A, BAG6, ST13, WBP1L, ZNF384, CIRSR, ITFG1, FDXR, VAV3, VPS11, ORAI3, HDAC5, ACTMAP, TMEM94, PSG2, HERC1, PBXIP1, INTS3, BNIP3L, KLHDC2, PLEKHM2, TERF2IP,
PDLIM1, MINDY1, CTSA, WHRN, UBE4B, TCF15, CDKN1B, ATG2A, GAA, PRAF2, GBP2, ERBB3, SLC2A10, LMBRD1, SKIC2, PLXNB2, GATA2, VPS35L, PHIP, NUPR1, DVL3, FAM13B, MTCH1, DNAJB1, PINK1,
PTOV1, CASP7, FAM53C, SARAF, CDC25B, CCDC28A, AFTPH, GABARAPL1, MINPP1, KLK1, HSPA8, FXR1, YIPF3, LRRC41, PDCD4, ANO10, VPS39, RAP1GAP, BAZ2B, ANKMY2, ATP9A, DENND2D, PLCD1, GALNS, RABEP2,
PRSS23, ABCC5, ADI1, CEL, MAP2K5, ARID4B, CASP9, CLK3, HECTD4, UBR2, LITAF, UCP2, PTEN, COPG1, ZNF292, TCIRG1, CLTC, DOCK1, RETREG2, WIPI1, RBM22, MBD5, ROM1, TIMM22, S100A4,
HSPB1, ARFIP2, NFKBIL1, AGBL5, ATG14, MKNK1, BLOC1S1, IGF1R, OPRPN, HDLBP, MED23, CNNM2, SLC29A3, SCCPDH, CDIPT, B4GAT1, ATG13, WDTC1, SCPEP1, UBE2Q1, VWA5A, MAP1LC3B, CALCOCO2, LETMD1, STXBP2,
TMUB2, NLRP4, KDM5A, SYNRG, SIK2, FABP2, PLEKHG6, ERMAP, SETD1A, OSBPL9, AP1G1, APOL1, PSG5, FAM110D, LRRC1, ZMIZ1, POF1B, PNRC1, MMAB, SAP30L, UBQLN2, RETREG3, ATG9A, KCNK1, PI4KB,
ING4, RRAGC, PNPLA2, ERO1B, CCNG1, TSC1, IBSP, IST1, YIPF1, TSKU, NADSYN1, TBC1D3G, DCTN1, CCL22, UBE2L6, HSD3B1, LMF2, REPS1, MAGEA9B, SEC31B, INPPL1, HEY1, CTDSP2, BSDC1, RING1,
RGL2, GRIP2, FAM174B, GIGYF2, NBR1, ERCC5, ASPM, ASB8, ATG2B, GATA3, PSG3, NR3C1, NFE2L1, PLA1A, BICRA, PGAP6, MAP7, ADGRD2, CCNB2, PRCP, ARHGAP17, BEST1, HECTD3, ABCA5, TMEM212,
GOLPH3L, ZNF536, MYL6B, LOC122526780, BLVRA, FIG4, KEL, PIWIL1, EGF, ADGRG1, NCALD, FAM114A1, LOC128125814, CDKL3, HERPUD1, PHF1, SLC49A3, GPX4, PPME1, CADM1, CALHM2, ZNF638, DHRS3, PLA2G4C, MXI1,
ZNF33B, APOL2, ARAP1, ZFYVE26, WDR13, SLC1A6, IP6K1, CAB39L, SUN2, EIF3L, CALU, NCOA1, COPB1, ABCB7, SPAG7, DENND2A, MAGEA8, SLC30A3, STAT2, GSDMB, ABCB6, PPFIBP2, SNX6, DAB2, PIP5K1C,
NPC1, PNLIPRP2, NOP53, INSR, SMARCC2, PSG4, KCNJ2, DDB2, GDPD3, WASHC5, EP300, HSD17B14, FMR1, UBXN1, PSMD4, CNPY4, DDX42, MMP25, P2RX4, MXD4, KEAP1, MNX1, CHKB, SULT1A2, CLCN3,
NUMA1, RAB1B, DHX32, PXDC1, TP53BP1, RB1CC1, CRH, RAB13, RCN1, KLHL25, MAGEA10, ROCK1, PDK2, ELSPBP1, TAC3, FBRS, FAXDC2, APBB1, RPS27L, HSPA2, TEAD3, PEX11A, TRIP12, DLX4, NCAPD2,
TSC2, VIPAS39, CRELD2, GBA1, TRIM62, RGPD8, PLXND1, GPATCH3, ITGB3, BRD2, SAP130, TBC1D15, APOD, CCPG1, SLC9A2, SASH1, CASK, ACTL8, SPSB3, IFT20, PCM1, TTC33, SLC2A1, ZNF446, SNF8,
LONP2, MCCC1, ZNRF2, FBLN2, ZSWIM8, QTMAN, ITM2C, DAZAP2, DST, SHC2, MAN2B2, NCSTN, HMGCL, KIF3B, CEP162, VPS9D1, SIM1, MBTPS1, CTDSP1, CLDN8, ADAMTS5, SLC5A3, PSG6, ARID5B, RAB17,
PHF8, BAZ2A, BPNT1, LEP, CYTH2, HERC2, SRP14, POLH, SEC24A, UBA7, SERINC1, TUBAL3, ANKZF1, BMX, WIPI2, DNAL4, OPTN, AXIN1, DNAJB4, TNFRSF11A, DYNC2LI1, BPTF, PSG7, RNF103, PIGV,
ATF7IP2, FOXJ2, CRYAB, USO1, LLGL2, KIR3DL3, TRANK1, CDKN2B, IGBP1, CUL7, PIK3C3, TSPYL2, ZNF12, MARF1, ZNF212, YTHDC1, ZCCHC2, PIGQ, DHX40, MOCS1, INSL4, PRKRIP1, FXYD3, SERINC3, MEGF8,
ENTPD2, GFPT1, C2CD3, MARK4, TGFBR3, LMBR1L, SIL1, SNX3, KIAA0513, DCAF8, EXD2, QPRT, CD200R1, HS1BP3, SLC35E2B, EXOC3, ELAPOR1, HBB, AQP8, MTUS1, UBXN6, DCAF13, YPEL5, LAMP1, GPRC5B,
WIPF1, GPRC5C, USP48, SLC1A4, GSTZ1, LMAN2L, SFXN3, LZTR1, CHPF2, NOMO3, HHAT, COPS7A, CDC50A, MYO7A, EGFL7, HNF4G, NAGK, CREG1, LGMN, CSTPP1, CHD4, ZNF165, PRKCSH, RANBP10, USP9X,
STX5, UNC50, BCAS1, FAM193A, MYO6, HEXIM1, OSER1, GRHL2, KCNK10, FBXO42, STAG3, DHX38, CLSTN1, BCO1, MYL6, PUM1, TCF25, GRIN2C, GNS, KLHDC10, ELF4, DENND4C, TWIST1, SNW1, ALG12,
EFEMP2, NPTXR, ERBB2, CHST1, H2BC21, DDR2, RSF1, TRPV5, GPR143, SLC39A6, TMEM106C, ZC3H11B, ATP6V0D1, CRIPT, SMPD3, ATP6V1E1, ITGAV, ARAF, USP47, ZCCHC14, GABARAPL2, TAX1BP1, ZNF862, AGPAT4, MBNL2,
GPR137B, IRF9, CCS, B4GALT4, TRAK2, PHF3, SEC24B, COL2A1, HSPB8, P3H1, AFF1, SEMA5A, CERS4, SART1, CBFA2T2, UBE2Z, JHY, GDPD5, ARID5A, ARMCX5-GPRASP2, MSX2, HOXA4, INHA, PGAP3, ZNF175,
UNC5B, IRF2BP1, BTN2A2, TMEM127, GPC1, ADAR, HOXA3, TET3, MAPK8IP3, EIF2D, CYP26B1, ADCY6, CANT1, VPS8, MBD1, OSBPL2, COPB2, SF3B2, CTRB1, MMRN2, RAB26, GAB2, HECA, TESK1, GNE,
BDKRB2, PGPEP1, PIK3C2G, DYNC1LI2, SMIM10L1, ENTPD7, PHF10, TMEM131, WIPF2, EPPIN, LCMT1, SENP2, PSG9, NDRG1, GRAMD1C, PTCRA, CAMLG, LHCGR, FURIN, OFD1, NUP133, PTPRM, TTC17, ARHGEF7, DELE1,
UPK1A, NGFR, STX12, ART4, RIMS1, DCTN2, APOL3, MUC13, UST, MON1B, BRD8, COL9A2, CD2AP, IDUA, MCF2L, ZNF500, CHP2, BCL2L2, ATOSB, PLA2G6, HEXB, TMEM140, KAZN, TMEM184B, CATSPERH,
EDDM3A, H2AC6, NAV2, GUCY2C, BBC3, HSD17B2, TENT2, OR51E2, WBP2, PI4KA, CHGA, SYNC, TMEM254, SLC28A2, TMBIM6, OSBP, C6orf89, PLA2R1, DDB1, POLI, VPS51, PDIA3, ZMAT3, STX4, TMEM144,
CSNK2B, ACADVL, HOXC11, MYLK, GSE1, TRADD, CACFD1, UTY, KDM6B, CUTA, P4HA1, CDPF1, CYB5R3, PKD1, TAPBP, ZNF646, UBE2H, RLF, ARID4A, KRT17, PHKB, SMIM29, HTR6, RFNG, SLC67A1,
GUSB, ACD, MAP3K11, MOSPD2, EIF3H, FOXN3, SPINK1, AVPI1, CTAG2, WDR26, GNLY, CXCL2, COG4, ZFHX3, AKAP17A, BTNL8, SYT17, FRYL, ZC2HC1C, KIR2DL5A, KLK15, TPP2, ARHGEF12, ACAP1, CAPN9,
MAP3K3, SYNM, TSPY2, BTG1, PHLPP1, OXTR, CGB8, PLPP1, CYP19A1, EMC10, DOP1A, SEC31A, COPZ2, MATN2, PHKG2, TUG1, TBC1D22A, SOX30, EMP2, MACO1, IGFALS, EGFL8, PIR, STUM, AP1G2,
VTI1B, NEDD4L, KCNJ6, TTLL10, HSPA6, PAMR1, GATA4, INSL5, PARP6, HEXA, TDRD1, TIE1, ABTB2, ZNF112, PERP, CNNM4, SERHL2, VPS41, SSUH2, PRR14, HSPB3, KLRC3, SLAMF1, MADD, GCM1,
UPK1B, TBC1D10C, SIRT2, ACBD3, BTN2A1, AP5Z1, ACSM3, WNT11, KDM2A, DAPK2, SAP25, SLC44A1, ZNF358, EMC3, EGLN2, COX6C, PIK3C2A, RAB15, AMOT, MAP4, PLEKHS1, ANKRD40CL, PAF1, PSMC1, VEGFB,
MLLT11, SH3GLB1, HOXB3, HIF3A, EGLN3, CCN3, ABCC1, KIZ, GPX5, STAT6, ESYT1, CYP39A1, MMP3, PNRC2, ARMCX3, PNLIPRP1, SLCO1A2, DDRGK1, SYNPO, ZFY, SPIN2A, BTNL3, PPP1R16B, FSHB, INPP5K,
COL7A1, MCOLN3, MAPKAPK5, MKNK2, TYK2, AAMDC, TNFRSF10C, NRDC, ERCC3, RPS6KA5, STX3, HOXB6, WDFY3, UBN1, TACR1, SLC52A1, WDR83OS, CLDN6, HGSNAT, RBM15, STARD3, ANO2, CROT, GUCA2B, CDKN2C,
NXPE4, SPATA31C1, TULP4, KLHL21, C1QL1, TFAP2C, TAS2R9, NPHS1, ABCD4, ZNF660-ZNF197, GNAT3, RAPGEF6, MED13, MADCAM1, DKK3, ATP2A3, SSR2, KIR2DL4, RIPPLY3, RUNX3, CRISP1, TMED10, LRCH4, ZNF345, PPT2,
TAB2, KCNN4, CFTR, USP29, GID4, IRS4, RHD, NCOR1, KDM3B, VPS13C, TCIM, DNAH7, MYLIP, PAIP2B, SLC27A3, DNAI4, TMEM8B, OPLAH, HPS1, ATG4A, KIDINS220, CYSLTR2, PLOD1, CREBBP, LNX1,
ERGIC3, PNKD, CRYZ, SEL1L, SDF4, TMEM45A, TNFSF9, ARID3A, CDK5RAP3, MICALL2, CRELD1, BPGM, B3GALT4, TNKS, CD163L1, VSX1, DNAJC4, KIF13B, NECAP2, PLCB4, ECE1, TRAFD1, CDH9, TCHH, UBE2B,
OGA, STON1-GTF2A1L, UPK3A, PPFIA1, KCTD2, EIF2AK1, FRMD4A, VWF, LHB, ZC3H7A, MAN2A2, EBI3, ZNF362, IL2RB, NCOA6, CCDC7, JADE3, SNAP23, CENPE, IFNA2, HLA-E, PPP1R11, UFM1, SHTN1, RMC1,
PLCG2, GRB7, TBX6, MKRN1, WNT8B, RSRP1, ZBTB22, RUBCN, SGSM2, ZSCAN16, CCNG2, TRIP11, NDC80, CLCN7, IRGQ, MAP3K12, OVOL2, HSFX2, DOK2, COL21A1, INTS11, APPL2, ACOX3, PDZD7, WAPL,
MYLK3, ZFYVE16, H1-5, FTH1, VPS26A, UBR4, FUZ, FGF17, CYP24A1, ADAM7, GPBP1L1, CTDNEP1, TTC38, N4BP1, CAMK2N1, UGT2B28, INPP5D, CANX, LARP6, GHR, XCR1, PCBP2, KAT6A, GPR107, ATP6V1B1

Decreased expression (987):
FABP5, MYC, TMEM109, CYCS, TSEN2, POLE2, RUVBL1, PYGL, PCNA, CDC45, EBNA1BP2, ADRB2, MYBL2, PAFAH1B3, RPIA, CD320, MCM3, C1QBP, PSMG1, FAM216A, MRTO4, CCDC86, MSN, ACOT9, TUBA4A,
ABCE1, POLR1G, NUP93, ELOVL6, DUSP4, MSMO1, SLC35F2, RFC2, PFN1, NOP16, NME1, PPRC1, BYSL, RRS1, SLC5A6, NT5DC2, FXN, PUS1, GRPEL1, TRAP1, OAT, CCND3, RXYLT1, NXT1, COTL1,
G3BP1, PUS7, PRPF4, BCS1L, PFAS, ZNF274, LSM6, DPH2, RPP40, POLE3, MRPL12, WDR12, CTPS1, TIMM9, MCM6, SIGMAR1, PRMT1, MAK16, DDIT4, CDK4, NHP2, MYCBP, HSD17B10, ENTR1, PDSS1,
MRPL3, DCTD, CDCA4, RABEPK, RSU1, WDR77, CFAP298, ACOD1, AIMP2, NPR2, SPRY4, INPP4B, DSN1, PYCR1, IFRD2, DUSP6, TUBG1, MT1X, IER3, GINS2, FOSL1, LSM7, SLC25A32, NOP56, TIPIN,
GART, NDUFB6, SRMS, MAT2A, RRP9, MTHFD1, HMOX2, POLR3K, GINS1, PSME3, HAUS7, MRPS2, MCM10, AARSD1, EXOSC5, DKC1, WDR74, CISD1, ZFP36, OGFOD1, LOC128966622, CDC6, TFB2M, TIMM23, UCHL5,
IPO4, ICAM3, NAT10, COASY, SPPL2A, PUF60, PGAM4, AK4, TIPARP, AK8, NELFCD, PYCR3, PWP2, NOL11, KIFBP, DNTTIP2, POLR2I, BOP1, NOLC1, DCK, GRWD1, PMS1, PARP1, IL4R, EEF1E1,
PRMT5, GCSH, NPM3, SLC37A4, EZH2, ITGAE, MTCH2, FASTKD3, KLF2, CLPP, GNL3, ETV4, TIMM8B, UBE2N, FTSJ1, ZBTB24, ENOPH1, SNRPF, PA2G4, MIS18A, MRPL42, PRMT3, RFC3, PAM16, ITGA6,
AURKB, USP1, IGFBP7, NUP85, ISOC1, SNRPD2, WDR43, MT2A, DNM1, RMI1, DCTPP1, CBR1, NAA15, MTFR1, TSPAN4, CDC20, FEN1, MRPS16, AGMAT, TMEM126B, PRPF19, GLRX2, DNMT1, COA4, TTI1,
TRIP13, NAMPT, POLG2, GTF2A2, EIF4E, LBR, DTL, TUBA3E, POLA2, TXNDC9, UNG, FGFBP1, NLE1, DSCC1, GFOD1, PAICS, PPY, EIF2B3, SURF2, MRPL15, PARP2, ADISSP, RIOX2, POLR2L, TCEA2,
EREG, CYTL1, SSBP1, DFFB, CENPX, AMDHD2, UBE2G2, MCUB, GEMIN2, LRRC20, IFITM3, SLIRP, NLRP2B, ADH5, NOC3L, LOC124905557, TK1, ATP5MC1, CASP3, BZW1, MRPL17, SNRPG, ASL, CETN3, WDR3,
CENPU, ANXA7, LRFN4, JPT1, HNRNPAB, TOMM40, EXOSC8, PALS2, WDR4, CSE1L, CLN6, HDHD5, RPA3, TUBA1B, SDHAF3, AKAP11, DPM2, RRP1B, OXLD1, SDHB, URB2, PREB, MRPS17, ERCC2, HMGA2,
EXOSC2, PUM3, IARS1, MCM4, GTPBP3, GADD45GIP1, SERPINB1, CILP, HMGCS1, VRK1, LBHD1, SRSF7, PAXIP1, HEATR1, PAK1IP1, NTAQ1, GEMIN4, MAD2L1, LINC02762, PHLDA2, TSC22D3, AASDHPPT, LSM4, LCMT2, NUDT1,
TNFRSF12A, MRPL58, PRPF38B, PCDHB11, ALDH7A1, QTRT2, TEFM, ANXA3, RFC4, MRPL16, ETV1, IMPDH1, GINS4, DNA2, DHFR, SLC27A5, PYDC1, CKLF-CMTM1, CORO1A, RNASE7, FAAP100, NOAZFP, NIT2, LOC128966597, RIOX1,
TRMT61B, TIMM13, DHODH, SQOR, SRSF3, TMEM147, NUP62, PSTPIP2, PFDN2, MRGBP, TWNK, TMEM33, PNO1, RRP15, DBF4, PSMA4, GMPPB, SMURF2, ZNF587B, KRT14, SPOUT1, ARHGDIA, PAGR1, GATC, CDK5R1,
POP5, GNG10, TMEM160, TTC4, IGF1, APOO, NDUFAF3, THOC7, HEATR3, CYTH1, PSMA3, DNPH1, RAP1GDS1, FJX1, SLC43A1, TCL1A, NARS2, GAR1, UQCR10, GPD1L, PRPF31, TAF9, NOC4L, CSTF1, PTPN12,
SMYD5, FCN1, PLEKHJ1, BACE2, MRPL35, LIPG, NDUFAF1, ADSL, MICU2, TUBA3C, UBIAD1, SRSF2, ACY1, PDF, NAE1, RUVBL2, EIPR1, NIP7, SLC25A10, LAMTOR2, TEX10, SNRNP40, CDC25A, ISOC2, TRA2B,
S100A8, NCLN, TUBA1C, GSAP, OSGEPL1, SLCO1B3, SMAGP, MRPL4, TLR2, POLR1D, HSPBP1, PSMB3, TIMM8A, UPP1, UBE2V2, TARBP1, POLR2K, SYPL1, GTF3A, IFITM2, YARS1, PRR7, ERH, BRIX1, CDC7,
CCT5, TFB1M, USP39, TRAPPC4, ARHGDIB, POLD1, MRPL39, PSME2, EPHA2, RNPS1, ATP5MF, EIF2S1, GPS1, DIMT1, NCS1, CNN2, DMAP1, LYRM1, SMARCA4, BCAP29, MCM5, IMP4, GYG1, MTPAP, SPRY2,
FARSA, NUP205, RFC5, INTS12, CEBPZ, BCAT1, UMPS, CALM2, MRM2, EMP1, PSMC3IP, ACTR5, ABCF2, ERCC6L, POLR2D, MRPS31, XPO4, DENR, PDCD5, OIP5, SNRPA1, SUV39H1, RPL35, CRLF3, CEP170,
IDI1, COMMD10, HGH1, ENDOG, STMN1, NUP42, TM4SF1, TTI2, GTF2E2, ATAD3A, AHCY, NELFB, GTPBP4, NFKBIA, LIAS, ANP32E, TAF1A, POP7, SRRD, IGLL1, BLCAP, HDAC2, TIMM10, NOP14, APEH,
NUP37, UBA3, P2RX5, GPN3, MECR, NME6, UTP6, RAN, ATP5F1D, NAA10, DACT1, SS18L2, POGK, AKAP12, SNRPB2, HLF, DGUOK, CUTC, SAE1, MARCHF1, MAPKAPK3, ALG6, SCARB1, ANAPC1, PPA1,
GGH, NOC2L, RPL26L1, NAV3, RPL39L, POLR3G, DDX10, WDR82, SNRPB, MRPS7, CEP83, U2SURP, EIF4EBP1, PPP1R14B, LRP3, MOK, TMX2, NDC1, RPUSD2, SLC25A11, PRR15L, ALDH1B1, REXO2, TMEM185B, DYNC1LI1,
YRDC, SMYD2, IRAK1, PRDX4, TP53I3, ADAMTS3, SACS, GEMIN6, POLR1E, SUMF2, ISG20L2, URB1, DRAP1, RAB5IF, CHAF1B, GTF2H4, SDAD1, UCHL3, COLGALT1, DUS1L, SINHCAF, AP1S1, RRP7A, ZNF593, WDR18,
PAQR4, POLA1, DDX39A, DHX35, CNTFR, PCDHB3, PRPS1L1, METTL2A, SH3D19, FLAD1, LYPLA1, AGPAT5, AIDA, NDUFAF4, FMO1, DONSON, ACTN1, NAP1L1, NDUFB2, CD24, ANAPC10, TICAM1, SPRY1, SSR3, NSMCE4A,
UQCRFS1, TRMT11, SLC25A2, FPGS, LRP8, FKBP3, RNF167, MED22, OXCT1, OXSM, MSTO1, LDLR, NUFIP1, NOL8, YWHAH, PCYT2, TMEM38B, ZNF783, TBCA, SSNA1, KCTD5, VARS1, GALNT14, E2F5, SCML1,
DLAT, BSPRY, DUT, TMX1, ADGRA3, ITGA4, IER2, NFIL3, NUBPL, LTF, MTAP, DAZAP1, CHST10, RPS5, OGDH, RPF1, FAH, STK25, TMEM177, ACOT7, PMPCA, MAPKAP1, PPA2, NDUFA7, POMK,
QDPR, TEAD4, MRPS10, NUDT15, TBCCD1, SEC23A, MTERF3, TMA16, SELENOT, CEP15, ARPC5L, CEBPD, ETV5, RBFA, SYNCRIP, TUBA1A, ACOT8, HACD1, AK2, ZNF22, HAT1, U2AF2, WDHD1, EIF6, EEF1B2,
APRT, MCM7, BNC2, NPDC1, MIIP, STAC, PSMD14, GNAS, MCL1, ASF1B, EML4, INPP5F, SUPT16H, MCUR1, TMEM50B, ARL4A, SEMA4D, SEH1L, NEK4, STOML2, CSTA, GNB1L, COQ2, HEMK2, SKIC8,
PSRC1, LSM5, ECM2, LSM3, CAB39, PSMA7, MRPS35, DTYMK, LYRM4, THOP1, PPCDC, CNBP, MED27, TRAPPC3, GCHFR, PES1, SOCS2, NOP10, GTF2H2C, PIK3R1, LAPTM4B, EXOSC9, DBR1, B4GALT2, VBP1,
CTNNB1, PGC, JMJD4, ALG5, E2F1, NAA35, NUTF2, ELAVL1, TUBB4B, CHRDL1, RBM12, CASP8, ALG3, EXOSC4, PPID, SLC39A4, RPS6KB2, ARMC1, PHB1, CCNL1, FANCC, FAM174C, DNAJC9, LIPT1, RPS6KA4,
DUSP7, SLC16A2, MTRR, VPREB3, PSMB6, NEDD8, PSMD6, EGR1, VASH2, DCLK1, DCUN1D4, DDX56, ELOVL1, NUP107, RCL1, MCAT, METTL8, AK6, ZFP36L2, METTL1, GSPT1, INSIG1, GLRX, LETM1, PRDX1,
TFDP1, ASB13, TCEAL4, ALDH1A3, RNASEH2A, SMTN, COA3, ABT1, IL18, LAS1L, MKKS, CCNB1IP1, ZNF83, TP53RK, PSMD12, MNAT1, THUMPD2, EEF2KMT, ASDURF, MCMBP, UTP20, KRT81, SECISBP2, AUNIP, RSAD1,
FKBP14, POLRMT, GUF1, COMMD8, COG2, MBIP, EHD4, PCCB, CSTF3, SLC2A6, IL1A, FERMT1, ASNS, TACC3, TSR1, HMGB1, NEDD4, GMFG, ENOSF1, RFK, FKBP1C, ZNF551, SLC16A7, ACLY, SNRPD3,
POLR1F, UTP18, TRIM32, SRD5A1, POLR2E, HERC6, ATP5PO, CTNNAL1, ISCA1, TGFBR2, RIDA, PLGRKT, SOX15, CENPM, TAF4B, HSD17B12, NSMF, PITRM1, ACTL6A, CENPS-CORT, ADO, PGRMC1, LSM2, KYAT1, BPI,
RHOH, PHACTR1, YWHAB, CRCT1, GSTO1, HIRIP3, CNOT9, SRSF10, TOR3A, MAP3K14, BCCIP, SNU13, WASF3, XRCC5, EXOC5, CIAPIN1, ZNF146, OGFRL1, SRPK1, MEOX2, SRP9, SETMAR, PRKDC, TTC27, HNRNPD,
SFRP4, SLC47A1, PNPO, RWDD2B, CMC2, MRPS34, TIMM44, UROS, RARRES2, CNIH1, FASTKD2, SLC25A15, RLIG1, VCAN, YTHDF2, MAEA, UBE2NL, RAB27A, SPINK5, CYP20A1, ZDHHC6, MRPL57, CCNE2, FXYD5, GET3,
SRSF6, CORO2B, TIMM17A, HSPA14, ATP5MC3, FANCF, MRPL46, ZNF23, IPO7, SRPRB, TOMM6, MYBBP1A, PLXNA2, ORC6, DDX18, B3GNT2, FUS, NCBP2, FLVCR2, NFX1, AP1AR, PDCD11, TCFL5, NDUFS7, TARS1,
QTRT1, TOE1, CBX3, GALP, DNAJC15, CDC42EP3, MYO1B, KLF7, YEATS4, PEX3, AASS, TMEM11, RPRD1A, SMYD3, POLD2, ARPC1B, CAVIN3, DDX28, NEFL, MEMO1, OSBPL10, RECQL4, SLC2A5, SNRPE, SNRK,
UBA2, GYS1, AP3M2, DCBLD2, SLBP, APPL1, GFUS, SRSF1, SNRNP25, MAPK1IP1L, UBE2K, CLPB, NASP, CAVIN1, AARS1, YWHAQ, KHK, DOLK, POLR3B, LRRC40, CCNA2, TFAM, TEDC2, MRPS15, PGK1,
FKBP5, OASL, DCAF17, ARMCX5, EMC8, SCML2, HMGN4, SERPINB2, RFWD3, SUB1, LY86, ZNF43
